Organism: Homo sapiens
Source: Enrichr library RNAseq Automatic GEO Signatures Human
Set type: genes differentially expressed between conditions of a GEO RNA-seq study

Up-regulated or higher (250):
ABITRAM, ACE, ADGRG1, AGTRAP, AKAP9, AMOTL1, ANKFN1, ANKIB1, ANKRD49, ANXA3, ARF5, ARFIP2, ARMC10, ARPC1A, ARPC1B, ARPC5L, ASIC1, ATP11B, ATP13A2, ATP1B1, ATP5IF1, ATP5MF, BAG5, BCKDHA, BCL2L1,
BUD31, C11orf58, C3orf80, C9orf40, C9orf78, CA2, CACNA2D3, CACNB4, CALU, CARMIL1, CASD1, CCDC85C, CCSER1, CD200, CD4, CDC26, CDK6, CDYL2, CEBPA, CELSR3, CHCHD3, CKS2, CMSS1, COL5A2, COPS6,
COQ3, CORO1C, CPED1, CPSF7, CTTNBP2, CYP1B1, CYP51A1, DAPK1, DBF4, DHCR24, DHRS2, DMTF1, DNAJC9, DNM1, DNM3, DTX3, EBP, EHD2, EHMT1, ELP1, ENTR1, ETFB, EXOSC5, FADS2, FAM171A1,
FAM43A, FAR1, FBXO46, FCER1A, FDPS, FHL2, FNTB, G3BP2, GAPVD1, GAS2L1, GATA1, GFOD1, GGTA1P, GIGYF1, GLE1, GNB2, GOLGA1, GPR107, GSTP1, GTF3C4, GTPBP10, GUCY1B1, HBD, HEMGN, HIGD1A,
HIPK2, HLTF, IARS1, ID1, IFT25, IGF1R, IGSF9B, IMMP2L, INIP, INPP5E, ITGA6, ITGA9, KATNB1, KIRREL3, KLF9, KRIT1, KRT10, LAMB3, LAMTOR4, LAT, LIN7C, LMTK2, LSM4, LST1, LTB,
MED12L, MED22, MEGF8, MGAT3, MICAL2, MRPL18, MRPL41, MRPL50, MSANTD3, MSH6, MZF1, NANS, NAP1L4, NAPA, NDOR1, NDUFA5, NDUFA8, NEK6, NELFB, NFKBID, NOL8, NPDC1, NUP188, ODF2, OR2A9P,
ORC5, PAK1, PAXX, PDAP1, PHPT1, PILRB, PITPNB, PIWIL3, PMPCA, POLE3, POLR2F, POLR2J, PPBP, PPP6C, PRKAR2B, PRKCA, PRKRIP1, PROSER2, PRPF4, PRRC2B, PTBP3, PTGES2, RAB14, RAB27B, RABGAP1,
RABL6, RAP1B, RBM18, RBM28, RNF168, RP11-577H5.5, RSBN1L, SART3, SDHAF3, SDR42E1, SEC16A, SELENOI, SHANK3, SLC16A14, SLC25A1, SLC44A1, SLC8A3, SLITRK5, SMAD6, SMC5, SMURF1, SNRPA1, SRI, SSX2IP, ST7,
STIM1, STOM, STRADB, STXBP5, STXBP6, SUMO3, SVIP, SYK, SYN3, SYTL4, TBC1D13, TECPR1, TEX10, TFRC, THRB, THYN1, TIMP3, TMCC2, TMEM245, TMEM38B, TOR1B, TRAPPC6A, TRIM14, TRIM24, TSC22D4,
TSPAN5, TWSG1, TXN, TXNIP, UBAC1, UCK1, UQCR10, UROD, USP20, USP49, VAV2, WASH6P, WDR31, WDR5, YWHAG, ZC3HAV1L, ZER1, ZMAT5, ZMYND19, ZNF3, ZNF385A, ZNF473, ZNF542P, ZNF826P, ZNHIT1

Down-regulated or lower (250):
PIP5K1C, MATK, MLST8, APBB1IP, IAH1, TMEM117, ANXA1, CDH23, MADD, HOMER3, NHSL1, KDM7A, TTC39B, PJA1, CLEC2A, TUBB6, BMPR2, LAT2, TBL1Y, BTK, KCNMB3, CSTPP1, ZMAT1, PHGDH, TSPAN18,
DGKG, ZCCHC18, VAT1, WARS1, DYM, ETS1, NPTXR, GRK5, MCTP2, ARFGAP2, KCNMB4, TWF2, KANK3, CHSY1, PARD3, TUSC3, S100P, GDI2, EPHB2, TRIM26, OXA1L, KHDRBS1, SLC25A6, PAWR, ARHGAP1,
DNASE1L1, RPS2, FYB1, PRSS33, RTN4RL1, UTRN, PTPDC1, NDUFS3, METTL9, PLXDC2, FCGR1A, CLEC2B, ELMO1, CHD7, GAS2L3, CD79A, HLA-C, SNX5, MCRIP1, ATP8B4, EEF1A2, TRAC, RP13-726E6.2, CILK1, TIE1,
CMPK2, GRAP, GIT1, ARHGEF11, IGF2R, MAP2K5, ALCAM, AGRN, ANKH, ZBTB42, KIF1B, H1-2, FYN, ISG15, ADRB1, MRPL10, GAS7, LY9, LPCAT1, STARD13, RASSF4, DGKZ, ACTG1, GARS1, ASPHD2,
ITGAX, ADGRA2, PLXNA1, HOXA13, EGLN1, CPQ, ABHD17C, SMOX, LYZ, ARL11, FLNB, SCML1, PLCH1, PDGFC, CARD9, NMS, TRDC, PTPRB, ABHD14B, DAB1, LY75, CALCRL, CLECL1, RGS12, KLF12,
GAB2, DUSP4, HSD17B4, STX7, CASZ1, SEMA3C, EIF3C, BCAS3, ISM1, ZNF462, MYO18A, FARP1, RNF113A, EIF2S3, RAB39B, TNFSF10, RCC1, NRN1, KCNQ2, PSEN2, IMPDH2, ATF4, UGT2B11, PSMB8, NEK8,
ZNF408, JAKMIP3, TSHZ3, BAIAP2, NAV2, TRPM4, POLL, P2RX7, POGLUT3, TGIF1, ANGPT1, NPM2, ASS1, CLEC12A, TKT, SLC17A7, RP11-704M14.2, HADHA, DLGAP3, GOLGA2P10, ADAMTSL2, HERC2, GRTP1, HLA-B, ZNF322,
SMIM14, GJA3, IL1B, ERP29, EPHB3, PTGDR2, NLRC3, LPAR5, PSMG2, ADA2, ATG13, CTD-3088G3.8, GCSAML, SETD7, SLC1A4, CCNJL, SESN3, SSR2, DHX32, GPR35, SEZ6L, METRNL, ARX, RP11-844P9.2, SYTL3,
ACP2, LAIR1, ACSM3, SIGLEC5, NOB1, DOCK5, HELZ2, GPR65, UTP14A, GIMAP2, ZEB1, FSTL5, NUCB2, LRP10, ALDH3B1, TPGS1, PEX16, BACE1, MAP3K1, SIGLEC14, PAFAH2, UST, UNC5B, GPRIN3, FNBP1L,
FBXW8, RP13-644M16.4, PLXNC1, TLN2, IFI44, COL5A1, EEF2, LILRA2, NUP160, ARF1, XBP1, GNAI1, DYNLT5, SNX29, PHF21A, CD244, CACNA1H, TNFRSF1B, AMBRA1, EPAS1, FCGR1CP, PRKCB, GSTM2, GOLGA2P7, CFH

Gene list: Fbxo11 Candidate Leukemic Myelodysplastic GSE156708 1
Study: GSE156708
